Set: DMPK
Species: Homo sapiens
Database: Harmonizome dataset LINCS L1000 CMAP CRISPR Knockout Consensus Signatures
Description: dystrophia myotonica-protein kinase. The protein encoded by this gene is a serine-threonine kinase that is closely related to other kinases that interact with members of the Rho family of small GTPases. Substrates for this enzyme include myogenin, the beta-subunit of the L-type calcium channels, and phospholemman. The 3' untranslated region of this gene contains 5-37 copies of a CTG trinucleotide repeat. Expansion of this unstable motif to 50-5,000 copies causes myotonic dystrophy type I, which increases in severity with increasing repeat element copy number. Repeat expansion is associated with condensation of local chromatin structure that disrupts the expression of genes in this region. Several alternatively spliced transcript variants of this gene have been described, but the full-length nature of some of these variants has not been determined. [provided by RefSeq, Jul 2008] (NCBI Entrez Gene Database, 1760)
Link: https://ncbi.nlm.nih.gov/gene/1760
Set type: gene perturbation
Association: gene-gene associations by differential expression of gene A following perturbation of gene B
Measurement: gene expression by L1000 assay

Increased expression (250):
RGS5, SERPINA1, TMT1A, HSPB1, HS2ST1, POSTN, SSBP2, COL15A1, MGP, SPINK1, FKBP5, CPE, LSM5, COL3A1, PODXL, MTUS1, DHRS2, PEG3, EPCAM, WASHC4, CD36, LYN, IGF1, GAB2, INSR,
CD93, F3, MBOAT7, GPC3, PLOD2, MAN2A1, PELI1, KRT18, SPARC, CTSZ, ASPN, ALDH7A1, RUVBL1, STC1, EIF5, XIC, TPPP3, MAOA, SPARCL1, UBR5, UBE2E3, ACKR3, ARHGEF40, F13A1, RAB15,
SPRED2, ALDH1A1, VCAN, PSMD11, THBS2, PBX3, ACTG2, MT1H, PLCB1, LYZ, CST3, SDC2, RUFY3, IL6ST, SLC24A3, PLLP, AGT, FHL1, PRKD3, AK4, SERPINA3, COQ8A, RNPS1, MSX1, EIF5A,
ADGRL2, MRPS30, GLUL, LMO2, MFAP5, VNN1, EML4, MYH11, SERPINF1, ACVR1B, KARS1, ENPEP, HEY1, ENTREP1, RUBCNL, MRPL3, SPP1, ANKRD28, ENPP2, LMO3, VPS35, ADGRG6, A2M, DPYD, GNG11,
IL17RB, TBX3, MT1HL1, MGLL, ST3GAL5, GNAQ, GNA11, DLK1, MAN1A1, SPOCK1, ZNF423, FRY, PCDH9, OXA1L, PAN2, UGT2B28, TFPI, FNBP1L, MZT2A, PLN, OLFML3, SERPINA5, CILP, ANXA5, DKK1,
SCAMP1, HSPA6, DRAM1, SMARCB1, MEN1, ELK3, FZD6, ASPH, CEL, REV3L, AKR1C3, CDH1, SERPINA6, VWF, ITGA6, ACTA2, GBP2, DCPH1, ASRGL1, EIF3H, MT1X, KCTD12, FARP1, AKAP1, OSR2,
REG1A, ACTB, FOXN3, TMEM176B, SELENOP, IGSF1, PPP1R3C, NRCAM, APOH, PRR7, NT5E, HIPK3, PLPP3, RNF128, ATP2B1, PLIN2, TMEM176A, PDZRN3, TRPS1, ISG20, GMDS, MYG1, HOMER1, MAP7, MT1G,
NOLC1, SH3TC1, GPX2, ESD, TMCC1, GNA14, TFCP2L1, COL1A2, CPVL, MS4A6A, DCXR, PLXNA2, HACD2, TBC1D1, PNMA2, ABAT, PDE10A, AGPAT2, AP3B1, CXCL14, COL5A2, TBL1XR1, ZNF516, APLP2, PRKACB,
FNDC3B, MTMR11, PLK1, DPYSL2, DCHS1, LOX, PCSK1N, CASP2, DMD, CCT8, YWHAH, SHQ1, PCSK5, CRYBG3, METRN, ITIH2, ADAM28, EVA1B, ARHGAP32, TTR, CD302, PSMB4, CYRIA, CX3CL1, FAM174B,
RAD21, TXNIP, FGF13, AZIN1, CEP170, MXRA8, APOA2, FCGBP, CDH3, MX2, PTGIS, RGS4, EIF2S3, DMTF1, CRISPLD2, MECOM, ZDHHC17, U2AF1, CSE1L, OSBPL11, YWHAB, CHRNA3, MERTK, THY1, PDGFRL

Decreased expression (250):
S100A8 S100A9 CEACAM6 CST7 ADO SLPI FIS1 HBD EIF1AY TARP S100P LTF LCN2 CHI3L1 SFN DEGS1 CHAC1 PI3 IL7R DEFA4 CEACAM8 JCHAIN NVL EGR2 RUNX3
CTSD PTGS2 LYPD3 ANXA3 CXCL8 BEX3 BPHL AHSP S100A2 MMP9 CXCL13 XCL1 CSTA S100A7 TACSTD2 KRT6A IL2RB CTSW IGLL1 FXYD3 CEACAM5 BLVRB BPI LAMP3 CLC
CLGN MMP8 ALAS2 SCEL VCAM1 MS4A3 PRF1 RPS4Y1 HOPX AQP3 ARG1 TGM2 GPRC5A ACP3 TNFSF10 KLRK1 KDM5D BTN3A1 COCH S100A12 NEFH CLCA2 ASNS KRT13 MUC5B
CSF2RB CLIC5 BANK1 CCL5 KLRB1 CD8A GSPT2 NELL2 SLC7A5 NKG7 ATP5MF PPBP CITED2 FCGR3B SNCA PSMB9 RAB9A SLC4A1 ALOX5AP CXCL11 CRISP3 COG7 ASS1 SRGN ACOT9
NMU LCK MXRA7 KRT1 CXCL10 GZMK HMGCS1 SEMA3C PRTN3 KRT5 SLAMF7 SPOCK2 CAV2 SLC2A1 RRM2 BPGM PERP CLIP2 CXCL5 SLC16A4 IFI44L MSMO1 PKM KLRD1 EREG
SLC25A16 CD48 KRT16 STK38 CCNA1 KRT10 SERPINE2 FBXO11 PRDX2 TAPBP NAMPT LEF1 POLR2J ZNF394 ITGAM NRBF2 IL1RN TFRC CD9 HPGD FGFR1 GSTA4 AMMECR1 GZMA KLF5
GUSBP3 SPRR1B DNAJA3 ZSWIM8 ABCC4 BASP1 RTN2 NXN DDX3Y RAI14 CSK DNAJB9 RHOF JUP PIEZO1 CXCL1 VAMP8 CRCT1 AKAP9 EPB42 G6PD CD160 CCR7 TGFBI CLIC3
GNE GPR171 DSC2 MNDA LGSN ID2 P3H2 TRAPPC6A SELENBP1 IL18RAP TUBA4A GALNT14 DUSP2 CAMP CYB5A MLPH TSPO AHNAK2 CENPU GPR65 PAPSS2 LPAR1 HPSE ITGAE KRT17
TRIM16 POLR2J2 GPM6A TAX1BP3 TMEM45A CCN6 TCEAL9 CLDN4 LBH GZMB ITK RAB38 TNFRSF9 GEM BTN3A3 CPSF4 CD58 PON2 PHLDA2 MGST3 RGS1 CALML3 SLC44A4 CD177 RNF167
CD69 TSPAN15 PRKAR2B ATP6V1F SLC14A1 CD38 SOX11 NCF4 LSP1 ODC1 CKAP4 CYP51A1 GZMH ACTN4 CLEC2D CNIH4 GGH PPL CALML5 DSC1 SPINK5 TRIB2 IL18 CRTAM PRG2
